Set: CPC010 PC3 6H-BRD-K28916077-10.0
Species: Homo sapiens
Database: Enrichr library LINCS L1000 Chem Pert
Set type: genes differentially expressed after treatment with a drug or compound
Resource: https://clue.io/

Up-regulated or higher (27):
- ADIPOR1 (adiponectin receptor 1)
- AP2S1 (adaptor related protein complex 2 subunit sigma 1)
- APOE (apolipoprotein E)
- ARID5B (AT-rich interaction domain 5B)
- C11orf71 (chromosome 11 open reading frame 71)
- C6orf62 (chromosome 6 open reading frame 62)
- CACNG4 (calcium voltage-gated channel auxiliary subunit gamma 4)
- CACNG5 (calcium voltage-gated channel auxiliary subunit gamma 5)
- CCDC59 (coiled-coil domain containing 59)
- CCR9 (C-C motif chemokine receptor 9)
- DCAF11 (DDB1 and CUL4 associated factor 11)
- HLA-DRA (major histocompatibility complex, class II, DR alpha)
- HNF4G (hepatocyte nuclear factor 4 gamma)
- IFNA2 (interferon alpha 2)
- IL17RC (interleukin 17 receptor C)
- LAP3 (leucine aminopeptidase 3)
- NOX4 (NADPH oxidase 4)
- NR4A3 (nuclear receptor subfamily 4 group A member 3)
- PHKB (phosphorylase kinase regulatory subunit beta)
- PRCP (prolylcarboxypeptidase)
- PTK2B (protein tyrosine kinase 2 beta)
- SMNDC1 (survival motor neuron domain containing 1)
- TSKU (tsukushi, small leucine rich proteoglycan)
- UBE2C (ubiquitin conjugating enzyme E2 C)
- UBQLN2 (ubiquilin 2)
- UGCG (UDP-glucose ceramide glucosyltransferase)
- WWC2 (WW and C2 domain containing 2)

Down-regulated or lower (15):
ADAM28, ALDH7A1, BHLHE40, CA14, DBI, DDX4, DPF2, FCMR, KNOP1, LYRM1, MAPKAPK2, PHGDH, RFC5, TLE6, TMCO1
